CPC006 A673 6H-ingenol 3, 20-dibenzoate-10.0
Homo sapiens, Enrichr library LINCS L1000 Chem Pert

Set type: genes differentially expressed after treatment with a drug or compound
Resource: https://clue.io/

Up-regulated or higher (95):
CARMIL1, ATP2B2, DDB1, CASP5, DYRK1B, CD6, DNMT3A, GNAT1, BMP7, MVP, DNAH3, KCNQ1, ATP2B1, ZNF821, DBH, DR1, SPATA6, CFH, ADM, ZNF83, TAF4, ATP2B3, ATG12, CA4, ADAMTS7,
NALF2, LIMK1, APOE, CCL5, BCL11A, ARPC2, XK, EHMT1, BBX, HDAC6, ARHGAP25, SH3BP5, UTP14A, FAM149B1, ASPH, HTR5A, RFX5, HEMK1, CNMD, XPO7, PSMD10, DMPK, CD44, CDC40, CYP3A7,
ITIH3, HOXB9, AQP1, GTF2E2, FGF5, BCL10, LHCGR, CACNB2, CRB1, FAM153A, AMDHD2, AMIGO2, ATXN2L, GLUD2, AURKA, PGM1, GPR22, BCLAF1, ASIC2, ABCA2, DNAJC4, ATP5F1D, PRPF18, GYS1, SSBP2,
ZNF10, GAR1, ARL6IP1, IFT81, LAMB4, BOP1, CCND1, BAIAP2, PAIP1, NIPSNAP1, BCKDK, BTF3P11, CHN2, YWHAE, DDIT4, HNRNPA3, CCDC81, GABRA4, ST6GAL1, DICER1

Down-regulated or lower (64):
GRM1 MCOLN1 EPOR KLHL21 IL1R1 H2BC8 ITSN1 NR4A3 IL6ST ACTL7A ABHD2 IL13RA1 PAX8 BCLAF1 EBNA1BP2 CREBL2 SMYD3 PLEKHH3 ADD3 LOC728855 ACOX1 NPAS1 ERG LPAR2 ABR
IFT122 FGA RETREG2 CTNNA1 CORO1A PTPRF SGF29 ELOC EHD1 AVEN NR0B1 DMWD ALDH4A1 ID4 CYLD CDC14B SLC1A4 USP22 TADA3 TBPL1 ADRB3 FTSJ1 ATP6V0E1 NPR2 DNAJC22
EYA2 PRSS23 ALG6 CSGALNACT2 EEF1D IFT74 ATF7IP TRAPPC3 PIP4K2A ADAM20 GOLT1B KAT6B ENPP1 BIN3
